Organism: Homo sapiens
Source: Enrichr library RNAseq Automatic GEO Signatures Human
Set type: genes differentially expressed between conditions of a GEO RNA-seq study

Up-regulated or higher (250):
NTNG1, SCUBE1, CELSR3, CREBRF, KLHL24, CLGN, PPP2R2C, ESRP1, MAD2L2, PCDH1, SLC16A14, OSMR, ELOVL4, SAMD5, HECA, TMEM38A, CERS1, GFPT1, SGTB, SLC22A17, TUB, SAMD12, MICB, SCNN1A, SLC6A15,
ABHD6, CPT1C, ASAP3, ATF3, ZNF844, PFKM, MBP, LY75-CD302, EPB41L4B, ADGRG5, VANGL2, NR1D2, TNNT1, HIP1, RIPOR2, SLC43A2, SPIRE1, LAMP3, NPAS1, COL6A1, ADCY7, PPM1E, ENPP5, GTPBP2, ULBP1,
GAREM2, EBF4, ACSL3, LAYN, SCPEP1, ZNF204P, HSPA13, DRAXIN, CRIPTO, IGFBP1, PREPL, SAMD8, AKR1C2, SLC29A1, WFDC2, PREX1, ACVR1, ADGRB2, LRRC8D, PPM1L, ARHGEF37, ATP6V0D2, ZMAT3, COL9A2, AKR1C1,
ADORA2A, PAQR3, TUBA4A, EEF1A2, FMOD, PLEKHH2, TNFRSF10B, SDK2, PPARA, CCPG1, RNF150, PABPC1L, ADCY3, MXI1, UCHL1, ADGRL1, ECEL1, TNFRSF21, RRM2B, CRABP2, SRXN1, BEX2, NLRC5, GDPD1, ABCG1,
WDR72, GEM, BEST1, DNM1, PNMA2, SLC5A3, ATP2B4, PTPN3, S100P, CDCP1, AREG, TXNRD1, MGAT3, ZNF433, PLIN2, GRAMD1B, SLC16A6, MOSMO, ICAM1, HSPA4L, NRIP3, ARHGEF2, RGMB, KIF5C, CHCHD10,
DOC2B, PCLO, MYCL, TFCP2L1, SMPDL3B, CERCAM, DKK3, KCNQ3, SYNGR3, ITPR1, SEMA6B, COL6A2, CCNB1IP1, PACC1, IL27RA, ANKRD1, PLS1, SORL1, TMEM38B, FBXO42, SLC30A2, LHFPL2, LRCH2, RTN3, BRSK1,
HBEGF, EML2, PRTG, PIK3AP1, ATP8B3, SULT1C2, MED12L, FAM234B, FGD5, ADAP2, H1-0, RBM24, BLVRB, GULP1, TRPM4, TRIB3, MDK, ANGPTL4, PLCD1, MDM2, ITGA7, SPOCK2, AKR1C3, ERO1B, PLPP2,
NDRG4, MTURN, CCNI, NFE2L3, KLF11, TNFRSF10A, PNMA8A, FAM171B, ZNF114, AEBP1, NGFR, TCEA1, GPRASP1, CNNM4, STK32A, NIPA1, JMY, TMTC1, PLA2G4F, ABLIM2, SCRN1, NAGS, LARP6, INSR, DGKD,
CAPN5, ADAMTSL4, MAP2, MCAM, CBLC, RNF11, SLC16A9, SLC25A36, CPEB4, RNF157, TNFRSF10C, DUSP15, CECR2, SLC2A3, PPARGC1A, UNC5B, NRG1, SV2A, SLC44A2, ALDH1A3, NIBAN1, MSANTD3-TMEFF1, KIAA0513, NFATC4, FLNC,
B3GNT3, RRAGD, LIN28A, CEACAM1, TTC39A, PLA1A, SLC7A2, TAB2, RFLNB, ACHE, ARG2, GAREM1, AKNA, UPP1, EPAS1, GDF15, MRC2, MIA2, PLA2G12A, MFHAS1, SFMBT2, PRKACB, RPS6KA1, SLC7A10, SRRM3

Down-regulated or lower (250):
AC004556.1, ACSM2A, ACSM2B, ACTG1, ADI1, AFM, AKR1D1, ALB, ALPK2, AMBP, ANLN, ANXA8L1, APOC3, APOH, AQP3, ARHGAP11A, ART4, ATP7B, AURKA, AURKB, AVPR1A, BAAT, BIRC5, BUB1, BUB1B,
C1orf116, C2orf72, CALR, CCDC80, CCNA2, CCNB1, CCNB2, CCNF, CDC20, CDCA2, CDCA3, CDCA5, CDCA8, CDH6, CDKN1C, CENPF, CGA, CIT, CPS1, CXCL6, CYP3A5, CYP3A7, DACT2, DDX39B, DHCR24,
DIAPH3, DLGAP5, DNAJC22, DPYSL3, DUSP9, ENC1, ESPL1, EWSR1, EZR, F3, FABP5, FABP5P7, FADS2, FEN1, FER1L6, FILIP1L, FLRT2, FZD8, GABRB1, GBP1, GC, GJB1, GLDC, GLE1, GLUD1,
GLYCTK, GSTA2, GTSE1, H1-5, H2AC11, H2AC12, H2AC13, H2AC14, H2AC16, H2AC17, H2AC18, H2AC21, H2AC4, H2AC7, H2AC8, H2AX, H2BC10, H2BC11, H2BC13, H2BC17, H2BC18, H2BC21, H2BC4, H2BC6, H2BC8,
H2BC9, H3C10, H3C11, H3C12, H3C13, H3C14, H3C15, H3C2, H3C6, H3C7, H3C8, H4C11, H4C14, H4C16, H4C2, H4C8, HABP2, HAO2, HJURP, HMGB3, HMMR, HNRNPA1, HNRNPM, HPX, INCENP,
INHBE, IQGAP3, ITIH2, ITIH4, JPT1, KHDRBS1, KIF11, KIF14, KIF20A, KIF22, KIF23, KIF2C, KIF4A, KIFC1, KNG1, KNL1, KPNA2, KRT18, KRT19, KRT6A, KRT8, LANCL2, LMNA, LMNB1, LMNB2,
LOXL4, MAF, MAGED1, MAT1A, MBL2, MBNL3, MCM2, MCM4, MCM7, MGAM, MKI67, MXD4, MYBL2, MYH4, MYL6, NCAPD2, NCAPG, NCAPH, NDC80, NEK2, NFKBIZ, NUSAP1, OLFML3, OR2I1, PAH,
PCDH9, PCYT2, PEG10, PFKFB3, PIMREG, PKDCC, PLK1, PLS3, POLR2L, PRC1, PRR11, PRSS1, PRSS2, PRSS23, PTMA, PWWP3B, RACGAP1, RBM3, RBMX, RGN, RND1, ROBO1, RP1-34B20.21, RP5-966M1.6, RRM2,
S100A16, SAA4, SACK1D, SERPINA5, SERPINA6, SERPIND1, SERPINH1, SFPQ, SGK1, SLC13A5, SLC15A2, SLC2A2, SLC30A10, SOCS2, SPAG5, SRSF2, TACC3, TAGLN, TAGLN2, TAX1BP3, TDO2, TF, TFF3, TK1, TM4SF4,
TOP2A, TPM1, TPM3, TPM4, TPX2, TREML2, TRPM6, TTK, TUBA1A, TUBA1B, TUBB, TUBB3, TUBB4B, UACA, UBD, UBE2C, UBE2S, UGT2B11, UGT2B7, UNC5CL, VCAM1, VCP, VIL1, VIM, ZWINT

Set: Novel Model Nafld Dish GSE138052 1
Study: GSE138052
